Gene set: CPC008 PC3 24H-at-csc-07 brd-k33720404-10.0
Species: Homo sapiens
Database: Enrichr library LINCS L1000 Chem Pert
Set type: genes differentially expressed after treatment with a drug or compound
Resource: https://clue.io/

Up-regulated or higher (46):
ACSF2, ACTG1, ADH5, AKAP13, AP1S1, ASAP2, ASCC3, ATF1, ATP2B1, ATP6V0A2, BTF3P11, CALU, CAPG, CCDC106, CDC14A, CDC25B, CDH3, CDHR1, CDKN2D, CMAS, CRY2, DBH, ENDOU, EPOR, ERLIN1,
HNRNPH3, HSD17B11, HTR5A, IL17RC, IL4R, ITM2B, JUN, KCNJ5, KIF18B, NOSIP, NOX4, NR3C1, PKP3, PLXDC1, PLXNA1, PRKAG2, PTK2B, PTMA, SMC1A, SNCA, UBQLN2

Down-regulated or lower (30):
ABCC8 ACAD8 ACTR5 APC2 ARHGAP25 ATP6V1D BABAM2 BLK CAPNS1 CAPRIN1 CRB1 CRK DAXX EED EGFR FKBP1A FOLH1 FXYD3 HNRNPL KCNK15 OR10J1 OXCT1 PAFAH1B3 RAI14 RECK
RETREG2 RPL39L STAT5B ZSCAN18 ZSCAN2
